# BRD-K58479490_-666_MCF7_6.0_h_10.0_um

Organism: Homo sapiens
Source: Harmonizome dataset LINCS L1000 CMAP Signatures of Differentially Expressed Genes for Small Molecules
Set type: small molecule perturbation
Association: gene-small molecule associations by differential expression of gene following small molecule perturbation
Measurement: gene expression by L1000 assay

Increased expression (42):
1060P11.3, ACAT2, ACLY, ACSL3, ASNS, ASS1, CDKN1C, CHAC1, CYP51A1, DDIT3, DDIT4, DHCR24, DHCR7, EBP, FADS1, FADS2, FASN, FDFT1, FDPS, HMGCR, HMGCS1, HSPA6, IDI1, IER3, INSIG1,
LDLR, LEF1, MSMO1, NIBAN1, PCK2, PID1, PPBP, SCD, SLC2A6, SPON1, SREBF1, THBS1, TMT1A, TRIB2, TRIB3, TSC22D3, UCP2

Decreased expression (9):
NIP7, PDGFA, MAP2K3, ID1, INAVA, GRWD1, UTP14A, SPARC, FOSL1
